Organism: Homo sapiens
Source: Enrichr library Proteomics Drug Atlas 2023
Set type: proteins whose abundance changes after treatment with a compound
Resource: https://www.nature.com/articles/s41587-022-01539-0

Up-regulated or higher (146):
PON3, B3GNT2, BRSK2, ATG12, SLC6A8, ADSS1, BHMT, IL13RA1, SLCO4A1, STC2, TRNP1, ZMYM6, IQCJ-SCHIP1, ZNF587B, DEDD2, UBE2M, TIPE1, TMEM129, AGTRAP, MRPL54, COX16, RARA, CEP63, LIPT2, CKS1B,
ZNF740, FAM219A, EIF1AX, F3, ZBTB44, ERI1, PCSK6, ZNF275, MICB, HOXB4, FDFT1, INO80E, SAXO6, HRAS, CYP24A1, ABHD15, ATF1, LSM11, RXRG, COL7A1, FEM1C, GNG5, DHDDS, B3GALNT2, MKX,
LARP6, KIF1B, CHRAC1, SLC25A21, UBE2W, CCAR2, TFDP1, PRMT6, ACD, FUCA1, SYNE3, BCDIN3D, PACS2, ACTBL2, ACVR2A, NAP1L1, CHST15, MEAK7, LAMC2, PHYH, SF3B6, RASSF8, DUSP6, RNF5, MT2A,
SUCO, DENND5A, MED28, UPRT, TEAD2, FDX1, METAP1D, RABIF, KIZ, HYAL2, RNFT2, BID, TIMP2, RAD23B, ROS1, ARL14EPL, TP73, SPATA33, RAD52, ATXN7L3B, RGS12, BSG, LIN7A, FRMPD3, GALNT5,
PRRG1, ADIPOR1, SLC35F3, ZNF579, PPIE, PLK4, LSM3, KLF4, SAMD12, LIAS, RPL3, RAB5IF, ABHD4, DCBLD1, PARD6B, SERPINC1, CEP295, RNF166, HSD11B2, RGN, SYTL3, AURKAIP1, LRRC28, CTSH, SLC39A3,
OXA1L, SIVA1, MYOM2, HTD2, HACD2, ING3, SELENOI, SCLT1, RPUSD1, DNAH9, DXO, TMC6, LINS1, IFITM3, ACBD6, FAIM, PES1, TSC22D2, NFKBIB, MBNL2, BAIAP2

Down-regulated or lower (145):
- ABCA7 (ATP binding cassette subfamily A member 7)
- ABCD1 (ATP binding cassette subfamily D member 1)
- ABCD4 (ATP binding cassette subfamily D member 4)
- ABITRAM (actin binding transcription modulator)
- ACTL8 (actin like 8)
- ADIRF (adipogenesis regulatory factor)
- AGPAT2 (1-acylglycerol-3-phosphate O-acyltransferase 2)
- ALPK3 (alpha kinase 3)
- ANKH (ANKH inorganic pyrophosphate transport regulator)
- ANKRD2 (ankyrin repeat domain 2)
- AP1S2 (adaptor related protein complex 1 subunit sigma 2)
- AREL1 (apoptosis resistant E3 ubiquitin protein ligase 1)
- ARHGEF3 (Rho guanine nucleotide exchange factor 3)
- ATL1 (atlastin GTPase 1)
- AZGP1 (alpha-2-glycoprotein 1, zinc-binding)
- BANF1 (barrier to autointegration nuclear assembly factor 1)
- BBS1 (Bardet-Biedl syndrome 1)
- CASP10 (caspase 10)
- CASP9 (caspase 9)
- CBLB (Cbl proto-oncogene B)
- CCDC170 (coiled-coil domain containing 170)
- CENPK (centromere protein K)
- CENPL (centromere protein L)
- CLCN2 (chloride voltage-gated channel 2)
- COQ10B (coenzyme Q10B)
- CPEB2 (cytoplasmic polyadenylation element binding protein 2)
- CRELD1 (CRELD disulfide isomerase 1)
- CSGALNACT2 (chondroitin sulfate N-acetylgalactosaminyltransferase 2)
- CSRNP2 (cysteine and serine rich nuclear protein 2)
- CTSV (cathepsin V)
- DENND3 (DENN domain containing 3)
- DNAH12 (dynein axonemal heavy chain 12)
- DNAJB2 (DnaJ heat shock protein family (Hsp40) member B2)
- DOLPP1 (dolichyldiphosphatase 1)
- EVL (Enah/Vasp-like)
- FBF1 (Fas binding factor 1)
- FBXL2 (F-box and leucine rich repeat protein 2)
- FKBPL (FKBP prolyl isomerase like)
- FRRS1 (ferric chelate reductase 1)
- FSD1L (fibronectin type III and SPRY domain containing 1 like)
- FSIP2 (fibrous sheath interacting protein 2)
- FTH1 (ferritin heavy chain 1)
- FTL (ferritin light chain)
- FURIN (furin, paired basic amino acid cleaving enzyme)
- FZD7 (frizzled class receptor 7)
- GUCD1 (guanylyl cyclase domain containing 1)
- HHEX (hematopoietically expressed homeobox)
- HINFP (histone H4 transcription factor)
- HINT2 (histidine triad nucleotide binding protein 2)
- HMGN4 (high mobility group nucleosomal binding domain 4)
- HOMEZ (homeobox and leucine zipper encoding)
- HSH2D (hematopoietic SH2 domain containing)
- JOSD1 (Josephin domain containing 1)
- JPT1 (Jupiter microtubule associated homolog 1)
- KCTD6 (potassium channel tetramerization domain containing 6)
- KPTN (kaptin, actin binding protein)
- LSM5 (LSM5 homolog, U6 small nuclear RNA and mRNA degradation associated)
- LYSMD3 (LysM domain containing 3)
- MARCHF7 (membrane associated ring-CH-type finger 7)
- MCPH1 (microcephalin 1)
- MCRIP2 (MAPK regulated corepressor interacting protein 2)
- MED8 (mediator complex subunit 8)
- MOSPD3 (motile sperm domain containing 3)
- MRC2 (mannose receptor C-type 2)
- MRPL12 (mitochondrial ribosomal protein L12)
- MSRB2 (methionine sulfoxide reductase B2)
- NAIF1 (nuclear apoptosis inducing factor 1)
- NFKBIL1 (NFKB inhibitor like 1)
- NHP2 (NHP2 ribonucleoprotein)
- NOS3 (nitric oxide synthase 3)
- NR1D2 (nuclear receptor subfamily 1 group D member 2)
- NUDT6 (nudix hydrolase 6)
- ONECUT3 (one cut homeobox 3)
- PAK5 (p21 (RAC1) activated kinase 5)
- PAQR4 (progestin and adipoQ receptor family member 4)
- PCBP4 (poly(rC) binding protein 4)
- PCMTD1 (protein-L-isoaspartate (D-aspartate) O-methyltransferase domain containing 1)
- PDE9A (phosphodiesterase 9A)
- PDZD11 (PDZ domain containing 11)
- PET100 (PET100 cytochrome c oxidase chaperone)
- PIGH (phosphatidylinositol glycan anchor biosynthesis class H)
- PLCD1 (phospholipase C delta 1)
- PLEKHG1 (pleckstrin homology and RhoGEF domain containing G1)
- PLEKHG6 (pleckstrin homology and RhoGEF domain containing G6)
- PLPP6 (phospholipid phosphatase 6)
- POFUT3 (protein O-fucosyltransferase 3)
- POLE4 (DNA polymerase epsilon 4, accessory subunit)
- POLH (DNA polymerase eta)
- PPCDC (phosphopantothenoylcysteine decarboxylase)
- PPFIA3 (PPFI scaffold protein A3)
- PPP1R3D (protein phosphatase 1 regulatory subunit 3D)
- PPP2R5B (protein phosphatase 2 regulatory subunit B'beta)
- PTMA (prothymosin alpha)
- QTMAN (queuosine-tRNA mannosyltransferase)
- RBL2 (RB transcriptional corepressor like 2)
- RGL3 (ral guanine nucleotide dissociation stimulator like 3)
- RGP1 (RGP1 partner of RAB6A GEF complex)
- RITA1 (RBPJ interacting and tubulin associated 1)
- RPAIN (RPA interacting protein)
- S100A10 (S100 calcium binding protein A10)
- SCNM1 (sodium channel modifier 1)
- SH3BP2 (SH3 domain binding protein 2)
- SHFL (shiftless antiviral inhibitor of ribosomal frameshifting)
- SIAH1 (siah E3 ubiquitin protein ligase 1)
- SIGIRR (single Ig and TIR domain containing)
- SLC30A6 (solute carrier family 30 member 6)
- SLC37A1 (solute carrier family 37 member 1)
- SLC38A12 (solute carrier family 38 member 12)
- SLC44A1 (solute carrier family 44 member 1)
- SMIM12 (small integral membrane protein 12)
- SMIM19 (small integral membrane protein 19)
- SNAPIN (SNAP associated protein)
- SPATA31D1 (SPATA31 subfamily D member 1)
- SPEG (striated muscle enriched protein kinase)
- SPHK2 (sphingosine kinase 2)
- STK36 (serine/threonine kinase 36)
- STX1A (syntaxin 1A)
- SULT1C2 (sulfotransferase family 1C member 2)
- TACSTD2 (tumor associated calcium signal transducer 2)
- TAF1D (TATA-box binding protein associated factor, RNA polymerase I subunit D)
- TIMM8B (translocase of inner mitochondrial membrane 8 homolog B)
- TMCC3 (transmembrane and coiled-coil domain family 3)
- TMCO4 (transmembrane and coiled-coil domains 4)
- TMEM106C (transmembrane protein 106C)
- TMEM222 (transmembrane protein 222)
- TMEM9B (TMEM9 domain family member B)
- TNIP2 (TNFAIP3 interacting protein 2)
- TPM4 (tropomyosin 4)
- TRAF3 (TNF receptor associated factor 3)
- TRIM38 (tripartite motif containing 38)
- TRMT2B (tRNA methyltransferase 2B)
- TSPAN3 (tetraspanin 3)
- UBE2F (ubiquitin conjugating enzyme E2 F (putative))
- UXT (ubiquitously expressed prefoldin like chaperone)
- VAV1 (vav guanine nucleotide exchange factor 1)
- WIZ (WIZ zinc finger)
- XTBD1 (XRN2 binding domain containing 1)
- ZDHHC18 (zDHHC palmitoyltransferase 18)
- ZKSCAN1 (zinc finger with KRAB and SCAN domains 1)
- ZMYND19 (zinc finger MYND-type containing 19)
- ZNF337 (zinc finger protein 337)
- ZNF385A (zinc finger protein 385A)
- ZNF555 (zinc finger protein 555)
- ZNF724 (zinc finger protein 724)
- ZNF845 (zinc finger protein 845)

Gene set: STK235555
